Set: DAPT Cochlea 10 uM Post natal day 0 GSE83340
Species: Mus musculus
Database: Enrichr library RNA-Seq Disease Gene and Drug Signatures from GEO
Study: GSE83340
Set type: genes differentially expressed between conditions of a GEO RNA-seq study
Resource: http://www.ncbi.nlm.nih.gov/geo/

Up-regulated or higher (893):
Zfp292, Ddb1, Sesn3, Rims2, Srek1, Ctnnb1, Pebp1, Plec, Nid1, Pgk1, Oat, Lgr5, Rbm5, Skp1, Pabpc1, Hnrnpa1, Ankrd17, Cic, Zfc3h1, Rps4x, Ywhaz, Insig1, Rps25, Scd2, Rpl7,
Rpl15, Fryl, Rab11fip1, Zeb2, Ddx6, Gm15500, Rps2-ps10, Adgrg2, Kmt2d, Hspa8, Srsf3, Prnp, Wnk1, Robo2, Usp46, Smarcc1, Fgfr3, Mast4, Rc3h2, Rps27, Pkm, Nrip1, Atp1a1, Rps12-ps3, Tkt,
Lrp6, Pak3, Inka2, Fam107a, Ranbp2, Kmt2c, Wdr26, Zfp207, Arid1a, Rpl4, Usp22, Anxa4, Gas6, Vat1, Glyr1, Srsf2, Ccnl2, Csde1, Clint1, Dag1, Trpm7, Hacd3, Cdk5rap2, Slc1a2, Cpsf6,
Ccnt2, Srpk1, Gabarap, Cryab, Rps17, Pard3, Kcna2, Prkaa2, Camta1, Six1, Clasp1, Baz1a, Shtn1, Itch, Strbp, Dnm2, Plpp3, Atxn7l3b, Tnc, Ttyh3, Ednrb, Capn5, Flna, Tnpo1, Tmod1,
Plp1, Gm15459, Ptbp1, Dbi, Add1, Ccdc50, Nnat, Col5a3, Zfp280d, Baz2b, Atxn1, Bclaf1, Nrxn3, Srebf2, Coro2a, Gls, Ankrd24, Sort1, Ptpru, Spock2, Thoc2, Pkd2l1, Map4k4, Scpep1, Rpl41,
Gas2l3, Heg1, Gjb2, Fmn1, Eif4a2, Matn4, Rpl3, Dpysl2, Ttc3, Mmp2, Rpl18, Hnrnpa2b1, Hspa5, Hes6, Mpdz, Prpf8, Acaca, Dock7, Ntrk2, Plppr3, Ireb2, Raph1, Tjap1, Six4, Rcn1,
Rps8, Tulp4, Maf, P2rx3, Dnm1l, Trim44, Gtf2i, Celf2, Bmp2, Lhfpl2, Atp11a, Rps24, Smg1, Pcbp4, Ralgds, Otud4, Cbx5, GM15662, Rplp0, Igf2r, Rps23-ps1, Clk1, Macf1, Sox4, Ncor1,
Ash1l, Polr2a, Rev3l, Cltc, Arhgef12, Fndc3a, Elmo1, Rps6, Ablim1, Ubr4, Pole, Ube4b, Mkln1, Apoe, Tcf4, Apod, Trpm3, Rab15, Ptma, Dcn, Rbm26, Cd63, Epb41, Tecta, Lrba,
Naca, Lama4, Kctd12, Eya4, Ago2, Prrc2b, Kpnb1, Rps12, Hmgb1, Rb1cc1, Otor, B4galnt3, Ccni, Nbeal1, Noct, Rpl22, Ccser2, Ccnt1, Tnrc6b, Snrnp200, Gm4631, mt-Atp8, Rps5, Lamb1, H1f0,
Rps10, Erbb3, Notch2, H3f3a, Pnisr, Msi2, Calm2, Sdk2, Scarb2, Slc52a3, Mbp, Ywhaq, Rps11, Slc12a6, Acot1, Kmt2e, Pgm2l1, 6820431F20Rik, Trim24, Mga, Rpl3-ps1, Cand1, Anapc1, Gpi1, Epyc,
Chd4, Nsd1, Fbxo32, Gm6483, Eeig2, Efhd1, Gm28661, Gata3, Dchs1, Huwe1, Psph, Hexa, Ccnd2, Aatk, Tom1l2, Otog, Rpsa, Txndc16, Fgf11, Cbfa2t2, Fam168b, Atp2c1, Cblb, Nid2, Svil,
Sgpl1, Chtop, Myo9a, Tia1, Ank3, Gtpbp1, Hnrnph1, Zfp266, Rasd2, Gjc3, Gas7, Sox10, Kif19a, Nucleolin, Rfx7, Ctdsp2, Npm1, Runx1t1, Zfp451, Lamp1, Secisbp2l, Jmjd1c, Syne2, Kcnh7, Nup153,
Sptan1, Ctnna1, Triobp, Mical3, Lrp4, Eef1b2, Cdk19, Rpl14, Fat4, Rps15, Tpm1, Epm2aip1, Klhl24, Bltp1, Ddx3x, Mdk, Hmgcs2, Rps18, Cnp, Prkx, Cdkn1c, Cux1, Wdfy3, Tmod2, Rpl10-ps3,
Padi2, Adgrl3, Ubr5, Ubb, Abca1, Mib1, Phgdh, Igfbp5, Htt, Col27a1, Atoh1, Ube2d3, Plekha4, Ssh2, Aak1, Srsf1, Pcp4, Col9a3, Csrp1, Plekha1, Vwa5b2, Atp5f1b, Sbno1, Cdc42bpa, Umodl1,
Ogt, Hspd1, Utp14b, Asxl2, Smo, Rack1, Srebf1, Rpl15-ps3, Luc7l2, Ypel2, Srrm1, Eif4g2, Tnrc6a, Mob1a, Igdcc4, Col16a1, Sfpq, Bptf, Pcnx1, Kif1b, Gm15772, Slc25a36, Eid1, Zfp667, Sema5b,
Gad2, Rpl23a, Vcl, Rpl23, Washc2, Kif21a, Cxcl12, Phf6, Igf1r, Rps7-ps3, Dync1h1, Nisch, Slc41a1, Sned1, Pxdn, Rpl10, Serbp1, Ccp110, Top2b, Luc7l3, Mtrnr2l7, Rpl30, Nfib, Matr3, Csnk1g1,
Cyfip2, Chsy1, Hsp90ab1, Eef1g, Asah1, Ap2b1, Pkp4, Cop1, Col9a1, Thsd7b, Ybx1, Myo7a, Neo1, Ccer2, Diablo, Slc38a6, Col6a3, Zfp532, Kdm3b, Hnrnpa3, Minar2, Rdx, Hif3a, Spag9, Akap12,
Timp2, Rps15a, Rpl19, Prrc2c, Sra1, Chd2, Zfp462, Hnrnpu, Tjp1, Rttn, 2900026A02Rik, Ssx2ip, Ucp2, Eef2, Mbtd1, Nipbl, Scn11a, Papola, Atp6v0a1, Nedd4, Afap1l2, Mat2a, Picalm, Dclk1, Zranb2,
Zbtb20, Ahnak, Ep400, Rnf150, Slco5a1, Ralgapa2, Rbm25, Kcna6, Dlk2, Tubb4b, Sall1, Pank3, Peg3, Hnrnpf, Arpc1b, Rbm4b, Adam10, Rpl13a, Slc38a2, Eif3a, Vps13b, Ewsr1, Tmem72, Rps26, Atp8a1,
Npc2, Dtna, Chst15, Dmxl2, Arid4b, Rpl24, Rpl6, Srrm2, Birc6, Slc5a3, Ush2a, Rps27a, Kat6a, Rsrp1, Ebf1, Acly, Setd5, Slc6a6, Enah, Resf1, Cdk4, Unc5b, Sh3bgrl, Rbm39, Eml4,
Numa1, Cldn6, Arid2, Cdh23, Creb3l2, Hsp90aa1, Tns3, Sorbs2, Pdia3, Map4, S100b, Myo3a, Nrep, Cdkn1a, Rps9, Dip2b, Epha7, Dhrs3, Serinc3, Ptpn14, Kdm5a, Ythdc1, Lars2, Capn6, Ddx17,
Cnot1, Col12a1, Ubap2l, Sf3b1, Pfkp, Ctsa, Sema3b, Adamts12, Acsl3, Saxo6, Chd6, Tra2a, Lrp1, Slc22a23, Vim, Dhx9, Cldn9, Tnrc18, Kmt2a, Palld, Myh10, Srgap1, Scd1, Gaa, Hmgcs1,
Kcnh6, Rpl7a, Zfp106, Eif4b, Emsy, Zmiz1, Pds5a, Cep170, Gm21092, Chd3, Rbm6, mt-Co1, Laptm4a, Rpl32, Calm1, Twf1, Trrap, Actb, Pbrm1, Zfr, Usp34, Sting1, Slit2, Atxn2l, Arglu1,
Fgfr1, Tgfb2, Ftl1, Calr, Actr3, Dmxl1, Tubb5, Phtf1, Jag2, Nhsl1, Eif5, Hsp90b1, Pik3r1, Caprin1, Canx, Bend4, Igf1, Dlgap4, Rps19, Gprasp1, Vps13d, Csnk1a1, Braf, Atf7ip, Phip,
Psme4, Zcchc7, Dync2h1, Psap, Dcaf7, Btg2, Mycbp2, Fasn, Hnrnpk, Plekhb1, Rbm24, Prrc2a, Sfrp1, Uba1, Itgb8, Ccn3, Fus, Tln2, Akap9, Chd7, Shc1, Utrn, Zfhx4, Cd164, Rabgap1l,
Fam135a, Slco3a1, Bnip3l, Tpt1-ps3, Otof, Abtb3, Rbbp6, Rfx3, Kif1a, Lrp2, Atp5f1a, App, Chd8, Lamp2, Abhd2, Tet3, Zfp871, Itgb1, Tcf12, Nbea, Adgrv1, Tmem255b, Col5a1, Rpl13, Prag1,
Marcks, Ppia, Eif4a1, Auts2, Mycl, Cspp1, Mroh1, Ppp1cb, Lrrc58, Tasor2, Ptprq, D630045J12Rik, Nono, Rsbn1, Lox, Myo15a, Cadm4, Pcdh15, R3hdm1, Brwd1, Zfp638, Nectin3, Son, Chka, Zfp704,
Dennd5a, Glg1, Rpl17, Srrm4, Appl2, Smarcad1, Cracd, Rps3a1, Tmem106b, Gm5641, Srsf6, Herc2, Krit1, Mbtps1, Gsn, Gm21769, Mob3b, Sptbn1, Fzd3, Wapl, Casz1, Ralgapa1, Scyl2, Rps14, Hnrnpr,
Col5a2, Lgals1, Gtf3c1, Nopchap1, Itga8, Shc4, Nktr, Actg1, Gxylt2, Gapvd1, Cyp1b1, Grb10, Cadm1, Cacnb2, Tpi1, Dock1, Fam120a, Neurl1b, Thsd4, Muc15, Timp3, Wsb1, Col18a1, Ush1c, Nap1l1,
Fras1, Tardbp, Atrx, Rplp1, Mtpn, Hip1, Itga6, Rpl9, Dnmt3a, AW549877, Clock, Gm13394, Trim62, Rpl18a, Smoc2, Bcl7a, Srsf5, Ywhae, Arl6ip1, Espnl, Tpt1, Ep300, Wwc1, Akap13, Add3,
Eml1, Susd4, Wnk2, Tnks2, Tanc1, Hmgcr, Rpl39, Cpt1a, Marcksl1, Fbln1, Rpl8, Senp6, Rbfox2, Il6st, Tox, Nin, Pou4f3, Sh3pxd2a, Slc12a2, Afap1, Rpl11, Igf2, Fam78b, Srsf11, Fbn2,
Enpp2, Usp48, Leng8, Slc1a3, Cdh4, Kdm3a, Aff4, Herc1, Limch1, Atxn2, Cd24a, Pan3, Fbln2, Nrp2, Evl, Khdc4, Med13, Postn, Gramd1b, Clu, Atp2b1, Pbx1, Cdh2, Rps3, Slc38a1,
Qki, Fubp1, Zfp644, Pdgfra, Pdia4, Map1b, Itih5, Eif3e, Ptprs, Cemip2, Fam168a, Cnmd, Arfgef1, Ptprf, Zfp36l1, Cadps2, Tead1, Grp, Golgb1, Ivns1abp, Serinc1, Gns, Zfand5, Magt1, Ckb,
Tmem132c, Fads1, Serpinh1, Kdm5b, Ddx5, Eya1, Mdm4, Dst, Tsc22d1, Calb1, Rffl, Mpz, Ptgfrn, Bmf, Spock1, Gm9843, Pcm1, Tgfbr1, Ubn2, Tectb, Fat1, Mbd5, Flrt3, B230219D22Rik, Trip12,
Trio, Fn1, Etl4, Ctsd, Tex15, Gm10275, Ankrd50, Abat, Hspa9, Usp9x, Stard13, Srcap, Ngfr, Hnrnpm, Ylpm1, Afdn, Zc3h12c, Itpr3, Nfat5, Zmym2, Aldoa, Dixdc1, Col11a1, Prkar2a, Ankhd1,
Ythdf3, Rps16, Atp2a2, Psat1, Mlec, Hspg2, Rps20, Snrnp70, Rps3a2, Pde4b, Tpp1, Tdrd3, Tgfbr3, Trp53bp1, St13, Purb, Cdk8, Etnk1

Down-regulated or lower (937):
1700128F08Rik, Qng1, 2310022B05Rik, Cimip5, Zfp998, Rexo5, 4930512M02Rik, 4930523C07Rik, 9530068E07Rik, 9930111J21Rik2, Abcc9, AC132444, AC182748, AC244694, Acan, Acer2, Acer3, Ackr3, Acsl1, Acsl3, Actb, Actn1, Adam22, Adamts1, Adamts10,
Adamts2, Adcyap1r1, Adgre1, Adgre5, Adgrg6, Aebp1, Afap1l1, Agr3, Agrn, AI593442, Aif1l, Ak3, Akt2, Aldh1a1, Aldh5a1, Aldoc, Alpl, Amotl1, Ank, Anks1b, Antxr1, Anxa1, Anxa5, Aox1, Apc,
Apcdd1, Aqp1, Aqp4, Arfgap1, Arhgap27, Arhgef17, Arhgef25, Arhgef26, Arhgef3, Arhgef40, Arhgef5, Arhgef6, Arpc2, Asap3, Asrgl1, Atf4, Atp1b1, Atp1b2, Atp1b3, Axl, B2m, Bace2, Bambi, BB114814, BC064078,
Bcam, Bcan, Bche, Bcl2, Bglap3, Bgn, Bhlhe40, Bicc1, Bmp1, Bmp5, Bmp7, Boc, Bst2, Btg2, C1qa, C1qtnf1, C1qtnf6, C1s1, C4b, C920009B18Rik, Ca3, Cachd1, Cacna1g, Cald1, Calm1,
Calr, Calu, Capn2, Capns1, Caps2, Cav1, Cavin1, Gm57858, Ccdc34, Ccdc80, Ccl2, Ccn1, Ccn2, Ccn4, Ccnl2, Cd109, Cd276, Cd47, Cd81, Cd9, Cdc123, Cdh1, Cdk6, Cdkn1a, Cdkn1b,
Cemip, Cenpc1, Cenpi, Cep41, Cers2, Chad, Chi3l1, Chmp4c, Chpf, Chpf2, Chst1, Chst15, Chst2, Chsy1, Cirbp, Ckap4, Clca2, Clca3a2, Cldn34c1, Clec3a, Clic4, Clip1, Clstn1, Clu, Cmklr1,
Cnksr3, Cnn2, Cnn3, Cntn1, Cobl, Coch, Col15a1, Col1a2, Col23a1, Col24a1, Col26a1, Col2a1, Col3a1, Col4a1, Col4a2, Col4a5, Col6a1, Col6a2, Col6a6, Col8a1, Col9a1, Colgalt2, Cope, Cp, Cpm,
Cpne3, Cpxm1, Cpxm2, Cpz, Crym, Csf1, Cst3, Cthrc1, Ctnnd1, Ctsc, Ctsh, Ctsl, Cwc22, Cx3cl1, Cxadr, Cxcl1, Cxcl10, Cxcl12, Cxcl16, Cxcr2, Cxxc5, Cyb5a, Cybrd1, Cygb, Cyp1b1,
Cyp26b1, Cysltr2, Cytl1, Nopchap1, D430041D05Rik, D630003M21Rik, Daam2, Dbi, Dclk1, Dct, Ddah1, Ddr2, Dennd1b, Dennd3, Dgat2, Dgkz, Dio2, Dip2c, Dkk3, Dmd, Dmp1, Dock5, Dock6, Dok6, Dpp4,
Dtx3, Dusp1, Dusp6, Dync1i1, E2f7, Zfp764l1, Ebf1, Ebf3, Ece1, Ednra, Ednrb, Eeig2, Efemp1, Efhd1, Efnb2, Egfl6, Egfr, Egr1, Egr2, Eif2ak2, Eif4g3, Emb, Emid1, Emilin1, Emilin2,
Emp1, Emx2, Enc1, Eng, Eno1, Eno1b, Enpep, Enpp1, Epas1, Epb41l3, Epcam, Epdr1, Erbb4, Erdr1x, Erlin2, Ermp1, Errfi1, Etl4, Etv1, Etv4, Exph5, F2rl1, F830016B08Rik, Fabp7, Fam174b,
Fam177a, Fam20a, Fam229b, Fam3c, Fap, Fat1, Fat3, Fblim1, Fbn1, Fbn2, Fcgrt, Fes, Fgd4, Fgf10, Fgf2, Fgfr1, Fgfr2, Fgfrl1, Fkbp10, Fkbp1a, Fkbp4, Fkbp9, Flnb, Flrt2, Fmnl3,
Fn1, Fndc1, Fndc3b, Fndc7, Fos, Fosb, Foxc1, Frem2, Frmd3, Frmd4a, Frmd4b, Frzb, Fstl1, Fth1, Fus, Fut8, Fut9, Fxyd5, Fzd1, Fzd10, Fzd4, Fzd9, Gadd45a, Galm, Galnt18,
Galnt2, Gas1, Gbp3, Gbp5, Gbp9, Gclc, Gdpd1, Gjb2, Glg1, Glrx2, GM10717, GM10718, GM10719, GM10720, GM10721, GM10722, GM10800, GM10801, Atp6-ps, GM11168, Gm13394, Gm13722, Gm15500, Gm15807, Gm16223,
Gm17131, Gm17132, GM17555, GM17615, Ubb-ps, Gm18451, GM20388, GM21738, GM21750, GM21833, GM21897, GM21962, Gm266, Gm28438, Gm29216, Gm2a, Gm37102, Gm37515, Gapdhrt, Gm42669, Gm42718, Gm42785, Gm42927, Gm43498, Gm43540,
Gm43960, Gm44578, Gm44715, Gm45038, Gm4791, Gm525, Gm5641, Gnai2, Gnb4, Gng12, Gorasp2, Got2, Gpc1, Gpc6, Gpnmb, Gpr153, Grk4, Gsta4, Gstm1, Gucd1, Gucy1a1, H2-D1, H2-K1, Hap1, Has2,
Haus8, Hdac7, Hectd2, Helz2, Hes1, Hes5, Hey1, Hey2, Heyl, Hhatl, Hic1, Hif1a, Hmcn1, Hs6st2, Hsp90b1, Hspa5, Htra1, Htra3, Ibsp, Icam1, Id1, Id2, Id3, Ier2, Ier3,
Ier5l, Ifi27, Ifit1, Ifit3, Ifitm1, Ifitm3, Ift80, Igdcc3, Igfbp3, Igfbp4, Igfbp7, Igsf11, Igsf3, Iigp1, Il13ra1, Il6st, Inhba, Iqgap1, Irf1, Irf7, Irf9, Irgm1, Irx3, Isg15, Isl1,
Islr, Isyna1, Itga10, Itga4, Itga5, Itga6, Itga9, Itgb1, Itgb5, Itgb8, Itih2, Itm2b, Itm2c, Itpr2, Ivns1abp, Jag1, Jak1, Jmy, Jun, Junb, Jund, Jup, Kank1, Kazald1, Kazn,
Kcnb2, Kcnj10, Kcnq3, Kctd12, Kdelr3, Kdr, Kif1a, Kif1b, Kif1c, Kifc3, Klf2, Klf4, Klf9, Klhl23, Kremen1, Krt18, Krt8, Lacc1, Lamb2, Lamc1, Lamc3, Lap3, Lars2, Lbp, Ldhb,
Leng8, Lfng, Lgals3bp, Lgals9, Lgmn, Lifr, Lmtk2, Lox, Loxl1, Lrp10, Lrrc8b, Lrrtm4, Lsamp, Ltbp2, Ltbp3, Ly6e, Ly6a, Lyz2, Mafb, Maged1, Magi3, Mansc4, Map2k3, Marcks, Marcksl1,
Marco, Masp1, Mat2a, Mbnl3, Me2, Me3, Mest, Mfap2, Mfap4, Mfsd2a, Mgat3, Mgp, Mgst1, Mical2, Mid1, Mink1, Mme, Mmp11, Mmp14, Mmp9, Mocs2, Moxd1, Mpeg1, Mpp2, Mpzl2,
Mrc2, Mrpl48, Msn, mt-Atp6, mt-Co1, mt-Co2, mt-Co3, mt-Cytb, mt-Nd1, mt-Nd2, mt-Nd4, mt-Nd4l, mt-Nd5, mt-Nd6, Mterf4, Muc15, Mxd4, Mxra8, Myh9, Myl12b, Myl6, Mylk, Myo1b, Myo1e, Myo5b,
Nacc2, Nav2, Nckap5, Ndnf, Ndrg2, Ndufb2, Nedd9, Nes, Neto2, Nfasc, Nfix, Nhs, Nme2, Nos1, Notch1, Notch3, Notch4, Notum, Nox4, Npnt, Ca2, Nr2f1, Nr4a1, Nr4a3, Nrarp,
Nrbp2, Nrcam, Nrp1, Ntm, Nup93, Nupr1, Oasl2, Odc1, Olfml3, Osmr, Otog, Otogl, Otos, P3h3, Pabpn1, Pacs1, Pald1, Palm, Pam, Paqr3, Parm1, Parp12, Pcdh7, Pcdhga8, Pck2,
Pcsk2, Pcyox1, Pde5a, Pdgfrb, Pdgfrl, Pdia4, Pdlim7, Pdzd2, Pdzk1ip1, Pear1, Pfkfb3, Pfn1, Pgk1, Pgm5, Phactr2, Phex, Phlda1, Phldb2, Phlpp1, Pi15, Piezo1, Pign, Pikfyve, Pkdcc, Pkib,
Pkm, Pla2g4e, Plat, Plekhb1, Plekhg2, Plod1, Plod2, Plpp3, Plppr4, Pls1, Pls3, Plvap, Plxnd1, Pmepa1, Podn, Polq, Pot1b, Pou3f3, Ppic, Ppp1r2, Ppp2r2b, Ppp2r3c, Ppp2r5a, Ppt1, Prdx1,
Prg4, Prokr2, Prox1, Prps2, Prrg3, Prrx2, Prss23, Ptch1, Ptges, Ptgs2, Ptn, Ptp4a1, Ptpn1, Ptprg, Ptprk, Ptprz1, Pttg1ip, Qsox1, Rab3b, Rap1gap2, Rarres1, Rasef, Rassf4, Raver2, Rbp1,
Rcn2, Rcn3, Reg2, Rflnb, Rgs16, Rgs2, Rgs3, Rgs5, Rhob, Rhoc, Rigi, Rnd2, Rnd3, Rnf213, Rora, RP24-560O24, Rpl10, Rpl10a, Rpl14-ps1, Rpl15-ps3, Rpl31, Rpl31-ps8, Rpl32, Rplp1, Rps26-ps1,
Rps4x, Rpsa-ps10, Rragd, Rsad2, Rtp4, S100a1, S100a11, S1pr3, Sall2, Sbno2, Scara3, Scarf2, Scin, Scml4, Scp2, Scrn1, Sdc2, Sdc4, Sdccag8, Sdk1, Sec13, Sec24d, Sema3a, Sema3d, Sema5a,
Sema6d, Sema7a, Serinc5, Serpine1, Serpine2, Serpinf1, Serping1, Serpinh1, Sesn3, Sestd1, Sfrp1, Sfrp4, Sgk1, Sgms2, Sh2b3, Sh3pxd2b, Shisa5, Shisal2b, Siah1a, Sidt2, Sik2, Sipa1l1, Six2, Skil, Skp1,
Slc12a4, Slc12a6, Slc15a2, Slc16a2, Slc16a6, Slc20a1, Slc22a17, Slc22a23, Slc25a5, Slc29a1, Slc35f1, Slc39a14, Slc39a7, Slc3a2, Slc6a14, Slc6a6, Slc7a5, Slc8a3, Slc8b1, Slco1c1, Slfn9, Slitrk2, Slitrk6, Slmap, Smpd3,
Snhg11, Snrnp200, Snrnp70, Socs2, Socs3, Sod1, Sorcs1, Sorl1, Sox10, Sox13, Sox2, Sox21, Sox6, Sox9, Sp7, Sparc, Sparcl1, Spata13, Spp1, Spry4, Srebf1, Ssbp4, St3gal1, St8sia2, Stab1,
Stat1, Stat2, Stat3, Stc1, Steap3, Ston2, Stox2, Sulf1, Surf4, Syne2, Synj2, Syt6, Tagln2, Tal1, Tapbp, Tbx18, Tcaf1, Tcaf2, Tcf7l1, Tcf7l2, Tcirg1, Tcn2, Tdrp, Tecta, Tectb,
Tenm2, Tenm3, Tgfb1, Tgfb1i1, Tgfb2, Tgfbi, Tgm2, Thbd, Thbs1, Tiam2, Timp1, Timp2, Tkt, Tle2, Tm4sf1, Tmc5, Tmcc1, Tmem135, Tmem252, Tmem47, Tmod2, Tmprss9, Tmsb4x, Tnfaip2, Tnfrsf11b,
Tnfrsf1a, Tnks, Tns2, Tnxb, Tor3a, Tpgs2, Tpm4, Tppp3, Traf5, Trak1, Tram2, Trf, Trib1, Trib2, Tril, Trim47, Trmt2b, Tsc22d1, Tsen15, Tspan12, Tspan18, Tspan3, Tspan4, Tst, Ttyh1,
Tuba1b, Tuba1c, Tubb4b, Tubb6, Twsg1, Uba7, Ubp1, Uchl1, Usp18, Usp29, Ust, Vangl1, Vasn, Vasp, Vcam1, Vegfa, Veph1, Vill, Vmp1, Vps39, Vsir, Wasf3, Wdr86, Wdsub1, Wnt7a,
Xbp1, Xpnpep1, Zc3hav1, Zdhhc2, Zfp36, Zfp36l2, Zfp773, Zfp964, Zfyve9, Zhx3, Zkscan2, Zmat1
